Organism: Homo sapiens
Source: Harmonizome dataset Carcinogenome Chemical Perturbation Carcinogenicity Signatures
Set type: small molecule perturbation
Association: gene-small molecule perturbation associations by differential expression of gene following small molecule perturbation
Measurement: gene expression by L1000 assay

Increased expression (12):
- MYLK (myosin light chain kinase)
- ST3GAL5 (ST3 beta-galactoside alpha-2,3-sialyltransferase 5)
- AGR2 (anterior gradient 2, protein disulphide isomerase family member)
- AGL (amylo-alpha-1,6-glucosidase and 4-alpha-glucanotransferase)
- CCP110 (centriolar coiled-coil protein 110)
- PLCB3 (phospholipase C beta 3)
- IKBKE (inhibitor of nuclear factor kappa B kinase subunit epsilon)
- OLFML2B (olfactomedin like 2B)
- SAA2 (serum amyloid A2)
- ARHGAP10 (Rho GTPase activating protein 10)
- SSBP2 (single stranded DNA binding protein 2)
- TSPYL5 (TSPY like 5)

Decreased expression (10):
CDC20 ITGAE GDF15 P2RX5 KIF14 TARBP1 CAPRIN2 UBA1 ALDOC PFN1

Gene list: CRCGN016_MCF10A.WT.HP_24H:M24
dimetridazole 10.93 um perturbation at 24 h in MCF10A.WT.HP (Carcinogenome)
